# SC-19220-7060

Organism: Homo sapiens
Source: Harmonizome dataset CMAP Signatures of Differentially Expressed Genes for Small Molecules
Set type: small molecule perturbation
Association: gene-small molecule associations by differential expression of gene following small molecule perturbation
Measurement: gene expression by microarray

Increased expression (97):
ADAM22, AKAP17A, ALS2CL, APBB3, ARHGAP44, ASB9, ATP8B1, AXIN1, C10orf95, C2orf68, CC2D1A, CDC42BPA, CDK18, CLTA, COL1A1, CTSF, DENND2B, DGKG, DGKQ, DHX34, ELN, EPS8L1, FBXL18, FHL1, FLOT1,
G3BP1, GATA2, GLYR1, GNB1L, GRK2, HAUS2, HLA-DMA, HNRNPA0, IFT122, IKBKE, INO80B, IQCK, IRF5, KIAA0319L, LIN7B, LMF2, LSM4, MED25, MFSD11, MMP2, MRPS12, MYL4, NALF2, NEDD9, NOS1,
OGFOD3, OGFR, PBX2, PEAK1, PER1, PEX5, PHF20, PIK3IP1, PIP4K2B, PITPNM1, PLEKHO2, PLXNA2, POFUT1, PRLR, PRPH, RAB11B, RASAL2, RBM3, RER1, RNF126P1, S100A13, SFI1, SIPA1, SIRAL2, SLC23A2,
SLC2A8, SLC4A7, SLC7A8, SLC8B1, SPG21, STAT5A, STS, SYMPK, TAF15, TLE4, TLN2, TULP3, USP20, USP5, VAMP2, VDR, VPS53, WWOX, ZFAND6, ZKSCAN3, ZNF117, ZNF500

Decreased expression (97):
- MMP15 (matrix metallopeptidase 15)
- FKBP5 (FKBP prolyl isomerase 5)
- TMC7 (transmembrane channel like 7)
- ZNF137P (zinc finger protein 137, pseudogene)
- ZNF551 (zinc finger protein 551)
- SOAT1 (sterol O-acyltransferase 1)
- SLC67A1-AS (SLC67A1 antisense RNA)
- WLS (Wnt ligand secretion mediator)
- MTCP1 (mature T cell proliferation 1)
- FTH1P5 (ferritin heavy chain 1 pseudogene 5)
- PCDHGB5 (protocadherin gamma subfamily B, 5)
- DEPDC5 (DEP domain containing 5, GATOR1 subcomplex subunit)
- CYP26A1 (cytochrome P450 family 26 subfamily A member 1)
- RLIG1 (RNA 5'-phosphate and 3'-OH ligase 1)
- CBX8 (chromobox 8)
- DCAF4 (DDB1 and CUL4 associated factor 4)
- DSP (desmoplakin)
- ACTN4 (actinin alpha 4)
- SYCP2 (synaptonemal complex protein 2)
- KIF20B (kinesin family member 20B)
- PLK2 (polo like kinase 2)
- TAF1A (TATA-box binding protein associated factor, RNA polymerase I subunit A)
- FCHSD2 (FCH and double SH3 domains 2)
- CGREF1 (cell growth regulator with EF-hand domain 1)
- ANXA2P3 (annexin A2 pseudogene 3)
- ERO1A (endoplasmic reticulum oxidoreductase 1 alpha)
- ZNF76 (zinc finger protein 76)
- NECAB3 (N-terminal EF-hand calcium binding protein 3)
- MAP3K6 (mitogen-activated protein kinase kinase kinase 6)
- CYBA (cytochrome b-245 alpha chain)
- DGAT1 (diacylglycerol O-acyltransferase 1)
- CHIC2 (cysteine rich hydrophobic domain 2)
- RP2 (RP2 activator of ARL3 GTPase)
- LINC00339 (long independently transcribed non-coding RNA 339)
- MUL1 (mitochondrial E3 ubiquitin protein ligase 1)
- TAGLN (transgelin)
- IFI6 (interferon alpha inducible protein 6)
- USP25 (ubiquitin specific peptidase 25)
- FRS2 (fibroblast growth factor receptor substrate 2)
- FGL1 (fibrinogen like 1)
- FRMD1 (FERM domain containing 1)
- SEMA4A (semaphorin 4A)
- KIF13A (kinesin family member 13A)
- FOXD1 (forkhead box D1)
- FBXO22 (F-box protein 22)
- TPST2 (tyrosylprotein sulfotransferase 2)
- ZNF586 (zinc finger protein 586)
- PPFIA3 (PPFI scaffold protein A3)
- LMAN1 (lectin, mannose binding 1)
- ERMAP (erythroblast membrane associated protein (Scianna blood group))
- TEP1 (telomerase associated protein 1)
- NPY1R (neuropeptide Y receptor Y1)
- CD302 (CD302 molecule)
- TSPYL1 (TSPY like 1)
- ZFYVE16 (zinc finger FYVE-type containing 16)
- JMJD4 (jumonji domain containing 4)
- GLCE (glucuronic acid epimerase)
- MTNAP1 (mitochondrial nucleoid associated protein 1)
- FANCL (FA complementation group L)
- ELOVL4 (ELOVL fatty acid elongase 4)
- SEPHS2 (selenophosphate synthetase 2)
- AGPAT3 (1-acylglycerol-3-phosphate O-acyltransferase 3)
- TRIM36 (tripartite motif containing 36)
- HOXC8 (homeobox C8)
- CHKB (choline kinase beta)
- WDR25 (WD repeat domain 25)
- PRICKLE3 (prickle planar cell polarity protein 3)
- PGBD5 (piggyBac transposable element derived 5)
- ARHGAP5 (Rho GTPase activating protein 5)
- DNAAF2 (dynein axonemal assembly factor 2)
- RPGRIP1L (RPGRIP1 like)
- TRABD (TraB domain containing)
- MYL5 (myosin light chain 5)
- LRFN3 (leucine rich repeat and fibronectin type III domain containing 3)
- POLL (DNA polymerase lambda)
- LYPD1 (LY6/PLAUR domain containing 1)
- PMCH (pro-melanin concentrating hormone)
- SPAG1 (sperm associated antigen 1)
- MKNK2 (MAPK interacting serine/threonine kinase 2)
- CENPC (centromere protein C)
- PTK6 (protein tyrosine kinase 6)
- SEC24B (SEC24 homolog B, COPII component)
- IRF9 (interferon regulatory factor 9)
- BGLAP (bone gamma-carboxyglutamate protein)
- NIPSNAP2 (nipsnap homolog 2)
- ABHD17B (abhydrolase domain containing 17B, depalmitoylase)
- SAV1 (salvador family WW domain containing protein 1)
- KLHL25 (kelch like family member 25)
- LOC157562
- RAB40C (RAB40C, member RAS oncogene family)
- MCRS1 (microspherule protein 1)
- NME5 (NME/NM23 family member 5)
- PITX2 (paired like homeodomain 2)
- PTPRS (protein tyrosine phosphatase receptor type S)
- NPY5R (neuropeptide Y receptor Y5)
- ATAD5 (ATPase family AAA domain containing 5)
- GABPA (GA binding protein transcription factor subunit alpha)
